Gene list: BU-239
Species: Homo sapiens
Database: Enrichr library LINCS L1000 Chem Pert Consensus Sigs
Set type: genes differentially expressed after treatment with a drug or compound
Resource: https://maayanlab.cloud/sigcom-lincs/#/Download

Up-regulated or higher (247):
AASDHPPT, ABHD11, ABHD3, ADGRF5, ADIRF, AHR, AKR1C3, AKR7A2, AMIGO2, AMOTL2, ANXA4, APOBEC3G, AQP1, ARHGAP29, ARL2, ARL4A, ARNT2, ATF1, ATG3, ATP2A3, BAD, BCL10, BCL2L1, BGN, BHLHE41,
BICC1, BIRC3, BRCA1, BST2, C3, CASP7, CCNE2, CD200, CD209, CD55, CD69, CDC45, CDC6, CDC7, CDT1, CEACAM5, CEACAM6, CENPU, CFB, CGRRF1, CHIC2, CHST15, CHSY1, CILP, CITED2,
CKLF, CLDN10, CLEC3B, CLIC5, CLU, CNIH1, COXFA4L2, CP, CRIP1, CRIP2, CRTAP, CYB5A, CYTIP, DCK, DEAF1, DEFB1, DEGS1, DEPP1, DEPTOR, DLC1, DLK1, DMAC2L, DNAJA3, DNAJC15, DOCK10,
DOCK9, DPY19L4, DSN1, DTL, EAF2, EAPP, EDN1, EFHD1, EIF1AY, EMP1, ERG, EVI2A, FABP4, FANCG, FEN1, FXYD2, GADD45A, GAMT, GIMAP6, GINS1, GINS2, GMPS, GOLT1B, GREM1, GTF3A,
GUCY1A1, GUSB, HACD2, HAT1, HCFC1R1, HOPX, HOXC6, ICAM2, IL7R, INHBB, IPO13, ISYNA1, ITPR3, JADE2, JCHAIN, KCNS3, KCTD12, KLF2, KRT18, KRT19, KRT7, KRT8, LDLRAD4, LDOC1, LIMS1,
LPAR6, LSM6, LYL1, LYPLA1, LYZ, MAGEH1, MAN2A1, MCM2, MCM4, MCM5, MCM6, MGP, MMP7, MPO, MRPL11, MRPL12, MRPS35, MSH2, MSH6, MUC5B, NNMT, NOTCH3, NPAT, NPTX2, NUAK1,
NUP155, NUP54, NXN, NXT2, OGFRL1, ORC1, PAPSS2, PAQR4, PDE1A, PDGFC, PDGFRL, PHTF2, PIP, PLAAT3, PLAAT4, PLAC8, PLEKHF2, PLK2, PLPP2, PMP22, POLA2, POLD3, POLE2, POU2AF1, PPIF,
PPL, PPM1D, PPP1R3C, PRDX2, PRIM1, PROM1, PRPS2, PTGER4, PTGIS, RBKS, RBM3, RCHY1, RECQL, REEP1, REG1A, RFC4, RFC5, RGS1, RNASE1, RNF138, RPA3, RPS4Y1, RPS5, RRM1, S100A2,
S100A8, S100A9, SAC3D1, SAMSN1, SCAND1, SDHD, SESN1, SH3BP4, SINHCAF, SLBP, SLC37A4, SLC3A1, SMC1A, SOCS1, SP3, SPAG4, SPINK1, SPINK2, SPRY1, SRGN, STAP1, TACSTD2, TGFA, THAP11, TM4SF1,
TMEM123, TMEM134, TMEM14B, TMT1A, TMX1, TNFAIP8, TNFRSF17, TNFSF10, TPD52, TSC22D3, TSPAN4, TYMS, UBR7, UNG, USP1, UXT, VCAM1, VWF, ZBTB18, ZNF217, ZNF468, ZW10

Down-regulated or lower (249):
EIF4G3, F3, DACH1, IL32, HJURP, PSAP, KIF14, RHOBTB3, PDIA6, LEFTY1, NRIP1, AURKB, ARID1A, UBE2C, HAL, NUSAP1, ANP32E, ANO1, PPBP, CYP27B1, IL13RA2, HSDL2, GAL, ATP2B4, CUX2,
CAPN3, SERPINF1, SERPINA3, RBP4, MT1H, CEMIP, FASTKD5, GBP2, PRKCA, IGFBP4, MSX1, PCDH9, HYOU1, GZMB, BASP1, FKBP11, ZNF589, PGAP1, TGFBI, PTHLH, ZFC3H1, NES, IFI16, COL4A5, GTPBP4,
RBP1, NIPSNAP1, MPPED2, RSRP1, CSAD, GLDC, OS9, KPNA2, NAGK, CHI3L1, GRIA2, SCG5, PITPNC1, SLC22A3, TUBB6, LTA4H, TUBB4B, PTTG1, TACC3, LUC7L3, HGD, ESR1, SLC2A6, TGFBR2, LUM,
VPS16, CDC25B, COBL, CDKN2A, MKI67, PDE4B, FABP7, LAMA3, PAK1, TPX2, IL1B, PIMREG, CDCA3, PTN, PAFAH1B1, PPM1H, TCL1A, ADGRA3, YKT6, CCNB2, RRP12, RRBP1, MT1HL1, MKNK2, TFF3,
CDC123, ZFAND5, SPAG5, ATP1B3, ALDH2, TPM2, COL4A6, CLSTN1, PBK, PRC1, EML4, MFAP2, RERE, DHRS2, SHTN1, C1RL, SORD, SH3BGRL3, AK1, PDE8B, MLF2, MAP2K6, CTSB, LGALS1, SLC2A3,
FCGRT, LMO4, KIF20A, PPP2R5E, CENPE, ABCA6, KIF4A, NAV2, PAH, TOP2A, ADD3, MT1G, SMARCA1, PLAUR, ARG2, MMP12, ST3GAL5, FCN1, ADGRE5, LIPG, SCD, IL33, TCN1, TROAP, PLTP,
NFASC, SETD2, TUBB2B, ODC1, ATP2A2, ACTN1, CD14, GPNMB, GM2A, CIT, FLRT3, ADGRE1, ASPM, MMP9, ALDH4A1, SERPINA5, GZMA, NCAPD2, CCNF, KDM7A, AURKA, CDC20, GTSE1, NEK2, PSRC1,
ID2, ACO1, HMMR, CAPZB, NELL2, ANXA6, LARP4B, HSP90B1, ZNF106, LRRN3, LGMN, ASCL1, RHOB, PCSK1, SERPINB2, BUB1B, AKAP12, WDR37, CCNA2, AZGP1, TIGAR, CGA, NRN1, PRAME, FLOT2,
POU4F1, CAMK2N1, CORO1A, MT1F, JAK1, DIO1, GPM6B, CCNB1, SNX7, SLC39A6, UBE2S, PBX1, ALDOC, CST3, ANK2, MT1E, ID3, GRN, PLK1, PLCB1, GAP43, TARBP1, LONP2, GRK5, KIF23,
TFF1, BUB1, STEAP1, GREB1, SLC47A1, CENPF, ABAT, MEIS2, LAMB1, CKS2, ARL6IP1, DIRAS3, GALNT6, TPBG, ROBO1, CEP55, DLGAP5, TENT5A, TFPI2, TBX3, GPSM2, PRKCB, HOMER1, MT1X
